Organism: Homo sapiens
Source: Harmonizome dataset CMAP Signatures of Differentially Expressed Genes for Small Molecules
Set type: small molecule perturbation
Association: gene-small molecule associations by differential expression of gene following small molecule perturbation
Measurement: gene expression by microarray

Increased expression (98):
ADAMTS13 ADH7 ADORA1 ALDOB ALOXE3 AMPH APAF1 ATP9B ATPAF2 B3GNT4 BRINP2 BUB1 CACNB1 CCDC7 CCNP CD74 CD84 CELF2 CLSTN3 CYLC1 DICER1 DNAJA4 DNAJC4 DRD2 EFS
EPHA5 EPHB2 FBXL7 FBXO4 FCMR FFAR3 FLI1 FOXG1 GLI1 GSK3A GSTP1 GUSBP3 H2BC17 HOXA7 HOXD11 ICAM4 IDS IFI27 IFI6 IFITM1 IGF1 IGLJ3 IL23A INO80D IPCEF1
ITGA2B KEL LAMA2 LMTK1 LOC440895 LPCAT4 LY6G6E MAP2K5 MC5R MEP1B MMP16 MRPL41 MS4A1 MYO7A NAALAD2 NDOR1 NFATC1 NR2F1 NR6A1 OSBPL7 PARVA PCDHGA3 PDE4A PLIN2 PRAMEF10
PRB4 RAB3B RAB3GAP2 RBM5 RECQL5 RORA SARM1 SHFL SLC13A4 SLC17A2 SLC66A3 SLC9A7 SLCO1A2 SOX2 SRSF7 TMEM259 TMPRSS4 TMT1A TTLL7 XIAP ZBTB17 ZNF343 ZZEF1

Decreased expression (99):
- IQCC (IQ motif containing C)
- STARD3 (StAR related lipid transfer domain containing 3)
- APLP1 (amyloid beta precursor like protein 1)
- UNC119 (unc-119 lipid binding chaperone)
- FGL1 (fibrinogen like 1)
- TBC1D2 (TBC1 domain family member 2)
- CSF1R (colony stimulating factor 1 receptor)
- TRPC4AP (transient receptor potential cation channel subfamily C member 4 associated protein)
- FKBP10 (FKBP prolyl isomerase 10)
- TGFBR3 (transforming growth factor beta receptor 3)
- ETV6 (ETS variant transcription factor 6)
- CPLANE2 (ciliogenesis and planar polarity effector complex subunit 2)
- H1-3 (H1.3 linker histone, cluster member)
- KCNS1 (potassium voltage-gated channel modifier subfamily S member 1)
- MAPK8 (mitogen-activated protein kinase 8)
- CTSF (cathepsin F)
- H2BC14 (H2B clustered histone 14)
- STAB2 (stabilin 2)
- FRMD1 (FERM domain containing 1)
- LINS1 (lines homolog 1)
- WNT16 (Wnt family member 16)
- KLK8 (kallikrein related peptidase 8)
- GCNT2 (glucosaminyl (N-acetyl) transferase 2 (I blood group))
- CYP2B7P (cytochrome P450 family 2 subfamily B member 7, pseudogene)
- SLC2A11 (solute carrier family 2 member 11)
- SP1 (Sp1 transcription factor)
- ZNF205 (zinc finger protein 205)
- C10orf95 (chromosome 10 open reading frame 95)
- FLT4 (fms related receptor tyrosine kinase 4)
- LTBP2 (latent transforming growth factor beta binding protein 2)
- ZNF76 (zinc finger protein 76)
- DPY19L1P1 (DPY19L1 pseudogene 1)
- TNFSF9 (TNF superfamily member 9)
- SLC44A1 (solute carrier family 44 member 1)
- TNKS2 (tankyrase 2)
- H4C4 (H4 clustered histone 4)
- NDST2 (N-deacetylase and N-sulfotransferase 2)
- CALML5 (calmodulin like 5)
- DNMT3A (DNA methyltransferase 3 alpha)
- NME5 (NME/NM23 family member 5)
- KRT15 (keratin 15)
- TNS2 (tensin 2)
- CHST10 (carbohydrate sulfotransferase 10)
- SCML2 (Scm polycomb group protein like 2)
- THNSL2 (threonine synthase like 2)
- ALPK1 (alpha kinase 1)
- FURIN (furin, paired basic amino acid cleaving enzyme)
- ABL2 (ABL proto-oncogene 2, non-receptor tyrosine kinase)
- POM121 (POM121 transmembrane nucleoporin)
- HS3ST3A1 (heparan sulfate-glucosamine 3-sulfotransferase 3A1)
- PPARG (peroxisome proliferator activated receptor gamma)
- LZTS3 (leucine zipper tumor suppressor family member 3)
- KLHL25 (kelch like family member 25)
- CYP17A1 (cytochrome P450 family 17 subfamily A member 1)
- LMO2 (LIM domain only 2)
- FBXO22 (F-box protein 22)
- ALOX12 (arachidonate 12-lipoxygenase, 12S type)
- HOXA4 (homeobox A4)
- BAGE (B melanoma antigen)
- MVD (mevalonate diphosphate decarboxylase)
- MYO1F (myosin IF)
- CRIP1 (cysteine rich protein 1)
- FSTL3 (follistatin like 3)
- CAMK1 (calcium/calmodulin dependent protein kinase I)
- CDK5RAP2 (CDK5 regulatory subunit associated protein 2)
- PP14571
- FBXW4P1 (F-box and WD repeat domain containing 4 pseudogene 1)
- MYL5 (myosin light chain 5)
- CHRNA6 (cholinergic receptor nicotinic alpha 6 subunit)
- S100A2 (S100 calcium binding protein A2)
- HSF4 (heat shock transcription factor 4)
- KDM5C (lysine demethylase 5C)
- ZNF428 (zinc finger protein 428)
- GABRB2 (gamma-aminobutyric acid type A receptor subunit beta2)
- GAMT (guanidinoacetate N-methyltransferase)
- USP6NL (USP6 N-terminal like)
- TGIF1 (TGFB induced factor homeobox 1)
- FMOD (fibromodulin)
- HSD17B14 (hydroxysteroid 17-beta dehydrogenase 14)
- LYPLA2P1 (LYPLA2 pseudogene 1)
- TCP10L3 (t-complex 10 like 3 (pseudogene))
- SIX1 (SIX homeobox 1)
- SIGLEC15 (sialic acid binding Ig like lectin 15)
- TSC22D4 (TSC22 domain family member 4)
- GADD45G (growth arrest and DNA damage inducible gamma)
- UBQLN4 (ubiquilin 4)
- SNTA1 (syntrophin alpha 1)
- VCPIP1 (valosin containing protein interacting protein 1)
- SYCP2 (synaptonemal complex protein 2)
- DNAJC28 (DnaJ heat shock protein family (Hsp40) member C28)
- CNGB3 (cyclic nucleotide gated channel subunit beta 3)
- UPK2 (uroplakin 2)
- MFGE8 (milk fat globule EGF and factor V/VIII domain containing)
- DOC2A (double C2 domain alpha)
- TFF2 (trefoil factor 2)
- OSMR (oncostatin M receptor)
- MATK (megakaryocyte-associated tyrosine kinase)
- A1CF (APOBEC1 complementation factor)
- PARG (poly(ADP-ribose) glycohydrolase)

Set: pramocaine-3894
